Organism: Homo sapiens
Source: CM4AI KOLF21J CRISPRi Gene Perturbation Atlas, Harmonizome

Up-regulated genes (239):
CCDC8, PECR, HMX3, EOMES, FBXO22, TBXA2R, MAPK1IP1L, SLC9A2, MPP4, RAG2, SLC25A45, MTUS2, HEATR3, ABLIM3, SIGLEC1, HTR3E, GARIN1A, GAL3ST2, HBA2, AZIN2, TYR, SPEF1, CHIC1, PATE4, SLC26A1,
GOLGA6B, ENPP1, THRSP, UCP1, BPIFB1, DOC2B, TNNI3K, HIC1, ASCL1, ETV4, AVIL, AQP3, CASS4, AMBP, ZNF98, SMIM41, MAMDC4, CYP3A43, DMBX1, B4GALNT1, CARD9, CHRNA1, HIF1A, AXDND1, ADAMTSL5,
RASAL3, HLA-DQA1, AGR2, RFPL2, PNMA8C, NPY1R, ELF4, ZNF618, MYOZ1, DGAT2L6, SUN3, CARNS1, PRKD1, PCDHGA10, BRCA2, ZC3H12D, PLIN4, PPM1L, OR2AT4, SPINT4, SSTR5, CYP4A22, EFCAB14, TPPP3, SPON2,
YY1, WNT7B, ENDOV, ZNF318, LEF1, CRYBG1, C1orf116, CLYBL, H2BC3, RLIG1, ALDOB, OR52N4, GJB5, PTPN14, DNAAF1, LY6G6D, ART1, USP50, CCDC198, UFSP1, FXYD3, LILRB3, SPHK1, OR2AG2, NHLRC4,
GRAP2, MESP2, CLEC18A, SH3TC2, B3GNT9, ZNF703, ZNF492, SCNN1D, ZFP92, TECTB, PTGER1, MYO18B, LCP2, PDE7B, ADAM2, SGK2, IMPG2, LRAT, SLC26A9, OR7A17, MTNR1B, BTBD18, CFAP54, GCKR, CHADL,
ZC3H11C, MROH6, ALOXE3, BTNL2, CD19, LRG1, JDP2, BRINP2, DRC5, PTGIR, HGD, TMEM89, TMEM238L, ZNF662, PICALM, EBF2, CHRNB3, GSC2, ANKRD61, SLC60A2, TNC, IL1B, HSD11B1, ACADS, GP1BA,
CHRNA6, RAMACL, MLEC, ANKRD60, VCX, LURAP1L, P2RY14, FLNB, KIAA1755, CNGB3, TM4SF1, SLCO2B1, C3orf22, PLSCR2, PLK5, ACTL6B, ADRA1A, NXPH4, TMEM121, OR51B5, CLEC20A, LIME1, C5orf46, KCNH4, TAS1R1,
LRRC24, FBXW4, ASIC1, ACSL5, SLC5A7, TMSB10, GALNT5, ADAMTSL2, POLR2D, FBXO25, PRDM7, SMCO3, PRCD, GPR18, FOXD1, GJA3, NHLRC2, FAM167A, SAMD5, CHI3L2, SPTBN5, LCT, TEX48, CFAP157, ZNF248,
TSHZ1, NFAM1, CPSF4L, CACNG3, TRAF7, OR2A12, CAB39L, ARMC12, CLDN9, CATSPERB, CLDN14, RNF19B, OGA, SLC39A11, ARHGEF25, CRACDL, ZNF837, PGBDF, H3C13, CLEC19A, SLC6A3, MESP1, KCNA3, GTSF1, TGDS,
SLC22A3, CCDC170, CCDC38, RAB5B, COPRS, THSD1, PRR29, SPATA46, ACSL6, SULT1A3, TMPRSS11F, EFCAB9, TRAF3IP2, TACR2

Silenced gene: CNPPD1
